RBM10 KD HEK293 HUMAN GSE44976 RNASEQ
Homo sapiens, Enrichr library TF Perturbations Followed by Expression

Study: GSE44976
Set type: genes differentially expressed after knockdown, knockout, mutation or overexpression of the named gene
Resource: http://www.ncbi.nlm.nih.gov/geo/

Up-regulated or higher (321):
AARS1, ACAP3, ACSL3, ACVR2B, ADAM9, ADGRL2, ADSS2, ANKRD52, ANLN, ANP32E, ANXA2, AP2A1, AP2M1, APP, ARHGDIA, ARHGEF12, ARL6IP1, ATG9A, ATP1A1, ATP2A2, ATP6AP1, ATXN1, BMAL2, BRD2, BSG,
BTF3L4, CALD1, CALR, CANX, CBX6, CC2D1A, CCDC47, CCND1, CCND2, CD164, CD2AP, CD46, CDC25A, CDC42, CDC50A, CDKN1B, CEMIP2, CKB, CLIC4, CLSTN1, CLTC, CLU, CMPK1, COCH, COL4A1,
COL4A2, CSDE1, CSE1L, CTSA, CYBA, DCAF7, DCAF8, DDX3X, DHCR7, DICER1, DST, DYNC1H1, DYNC1LI2, EEF1A1, EEF1G, EFCAB14, EIF4G2, EIF6, ELOVL5, EPB41L2, EPHA7, EPRS1, ERGIC2, ERLIN2, ERO1A,
ESPL1, ESYT1, EZR, FAM3C, FANCI, FBXO28, FNDC3A, FOXC1, FUCA2, FUS, FXR1, FYCO1, GALNT18, GANAB, GAPDH, GBF1, GFPT1, GIGYF1, GINM1, GLCE, GLO1, GNS, GOLM1, GPX4, H2AX,
H3-3A, H3-3B, HDGF, HEATR1, HEXB, HIF1AN, HMGA2, HMGB2, HNRNPA2B1, HNRNPU, HNRNPUL1, HOXA9, HP1BP3, HPRT1, HSP90AA1, HSP90B1, HSPA5, HSPA8, HSPD1, HUWE1, IDI1, IGF2BP1, IGF2R, IMPDH1, INSIG1,
ITGB1, JPT1, JUN, KIF23, KIF5B, KLHL15, KPNA2, LAMB1, LARS1, LDLR, LGALS3BP, LIMA1, LIN28B, LRPAP1, LSM14A, M6PR, MACF1, MAN2A1, MAP4, MAP7, MIA3, MIDN, MINK1, MKI67, MKNK2,
MKRN1, MORF4L1, MT-ATP8, MT-ND1, MT-ND2, MT-ND3, MT-ND4, MT-ND5, MT-ND6, MYH10, MYL6, NACC1, NCAM1, NCAPD2, NETO2, NFATC2IP, NFE2L1, NIBAN1, NID1, NOTCH2, NPTN, NR1H2, NR6A1, NRDC, NRP1,
NUCLEOLIN, NUP188, OAZ1, OGA, OSTM1, OTUD4, P3H3, P4HB, PABPC4, PAF1, PCDH7, PDAP1, PDCD4, PDIA6, PFKP, PFN1, PGAM4, PGM2L1, PHIP, PNRC2, PON2, PPP1CC, PPP1R12A, PPT1, PRC1,
PRDX1, PRKDC, PRTG, PSMD2, PTGFRN, PTMA, RACGAP1, RBBP9, RBM3, RCC2, REEP3, REEP5, REV3L, REXO1, RGPD6, RNF11, RNF4, RNPEP, ROBO1, RPL13A, RPL21, RPL22, RPL23, RPL26, RPL27,
RPL35A, RPL39, RPL4, RPL6, RPL7A, RPL8, RPL9, RPS15, RPS23, RPS24, RPS25, RPS27, RPS27A, RPS2P5, RSL24D1, RTN4, SAE1, SARAF, SEC11A, SEPTIN6, SERBP1, SERINC1, SFXN1, SHCBP1, SHTN1,
SKI, SLC11A2, SLC1A5, SLC25A1, SLC39A6, SLIT2, SMARCD2, SMC4, SNRNP70, SPCS3, SPTAN1, SQSTM1, SREBF2, SRPRA, SSB, SSR1, ST13, STMN1, STT3A, STT3B, SUN2, SUZ12, SYPL1, TACC1, TACC3,
TAF15, TAGLN2, TBCD, TES, TFRC, TGFBR3, TMBIM6, TMED5, TMEM109, TMEM184B, TMEM245, TMX2, TNFRSF10B, TNRC6A, TOP2A, TPI1, TPM4, TPR, TPRG1L, TPT1, TPX2, TRMT112, TSPAN3, TUBB2A, TUBB4B,
TWF1, TXLNA, TXNDC5, UBA1, UBE3C, UHMK1, UNC45A, VAMP3, VANGL1, VDAC1, VIM, WBP2, WEE1, WNK1, XRCC5, YBX1, YWHAH, ZBTB4, ZBTB7A, ZMYND11, ZNF367

Down-regulated or lower (279):
MTRNR2L12, RBM10, LMNB1, CDCA8, SMC1A, HNRNPD, TRABD, EFTUD2, DCAF12, PARP6, HNRNPH2, PARP1, KCTD12, DBN1, AKT2, NUCKS1, HNRNPL, HMGA1, DDX17, USP22, GATD1, AP1B1, RPS7, MT-CO3, PCBP2,
RPS16, HNRNPA1, HSPA1B, ARF1, TICRR, OBSL1, PMAIP1, NCOR2, EIF5A, SLC25A21, ANP32A, SRSF1, NPDC1, LIG3, MBD3, KDELR2, PEBP1, KIF1A, PPP2R1A, RPL3, AKR1B1, GPS1, ACTB, ASS1, DNAAF5,
MATR3, HNRNPC, SYNCRIP, RPS10, MACROH2A1, ERI3, WDR77, RABAC1, ACIN1, MT-CO2, PLCG1, OAT, H1-10, U2AF1, SNU13, PRMT1, RBM15B, ANKLE2, HMGN2, PLEC, POLR2A, CELF1, ACTG1, PCDH19, SRRM2,
SUPT5H, TLE3, IRS4, PRRC2A, EWSR1, ZNF711, FSCN1, XPO6, KDM5C, DYNLL1, NCBP2, CCNB1, CYFIP2, RBMX, UBAP2L, EIF3K, RPL29, PABIR2, CORO1C, MRPL42, SMG5, UHRF1, MAPK12, GOT2, ALDH18A1,
GLUL, BLTP2, ASNS, SSRP1, ACTN4, EIF4A1, SLC25A11, POLE3, YWHAE, RPL17, C1QBP, RPS5, RPS28, HNRNPA0, SZRD1, CHTOP, LOC102724560, ATIC, UQCRFS1, UNC5B, SLC25A5, POLR3H, HACD3, RPL41, YARS1,
MRPL23, SRSF9, CHCHD2, CENPV, AGRN, TARDBP, RASL10B, MAPK8IP2, BTBD2, SLC7A5, AHCY, DNMT1, ITPR3, INTS10, SIVA1, CSNK1E, UBFD1, NOC2L, ATP5F1B, GTPBP3, RACK1, ATRX, TMEM123, MRPL4, DDX39B,
TUBA1C, POLD1, ACTR2, FGFR1, STMN3, PI4KA, LRRC41, SPEN, TRAF3, HAT1, U2AF2, CRKL, EIF4B, LAMA5, TBKBP1, UQCRC1, MDM2, ZCCHC12, CNBP, ATF4, CENPB, HNRNPA3, PTPRF, FKBP10, PPIA,
LARP1, YBX3, RCN2, DDX39A, NONO, UBB, MT-CO1, NDUFA10, SLC25A3, MTA1, PLS3, MCM7, MCM3, PTBP1, MT-ATP6, HNRNPF, UQCRC2, ARF3, CSK, LRP3, EIF3D, SRSF3, CD99, REEP2, MYH9,
ABCA3, CPSF1, SRSF2, RPSA, MAPK1, PRRC2B, MARCKSL1, TRRAP, DIPK1B, NAA10, HINT1, RPL32, FAM168B, SET, DIRAS1, PRPF8, SF3A3, CCT5, PRDX2, ERGIC1, NME4, GTF3C1, RPL7L1, SUGP2, COL2A1,
PTPRS, SARM1, EIF3B, PPIF, LDHB, MT-ND4L, FLNA, STUB1, TUBA1B, WARS1, MYC, PSMD8, POLR2L, GCN1, PPA1, CHD4, RPL30, RNF187, RFLNB, RPS17, SF3A1, TRIM28, TSC22D3, RPLP0, RPS2,
TOP3B, OGT, LDHA, SON, EIF4A2, CS, SNRPF, GNB1, MDH2, ATP1A3, NASP, SLC22A5, LENG8, TOMM20, SLC25A39, PRPF19, PLXNB2, KPNB1, KDM5B, NPTX1, KMT2D, ADAR, ATP6V0E2, DDB1, RBBP4,
FBXO17, AKT1, ALDOA, VARS1
